# BE-13-XC52_0.01uM

Organism: Homo sapiens
Source: Harmonizome dataset NIBR DRUG-seq U2OS MoA Box Gene Expression Profiles
Set type: drug perturbation
Association: gene-drug perturbation associations by differential expression of gene following drug perturbation
Measurement: gene expression by RNA-seq

Dose=0.01uM, Indolo[1,2-a]quinazolin-5(6H)-one, 7-(1H-tetrazol-5-ylmethyl)-(9CI), NAD+ ADP-Ribosyltransferase (poly(ADP-ribose)polymerase.  PARP) Inhibitors targeting PARP1 (Novartis, 9904988)

Increased expression (28):
UBA52, RPS16, RPS27, FAU, RPL36, C19orf33, RPL38, APRT, LDHB, RPS14, RPL37A, RPS10, RPLP1, LGALS1, RPL18A, MRPL52, RPS29, RPLP2, UTS2, RPS21, MRPL40, KRT18, MYL2, RPS5, CETP,
SSR4, RPS11, CLVS1

Decreased expression (18):
MCM3, MANEAL, FTSJ1, EVL, ENTR1, LZTS2, SMG1, PHF23, DHRS2, TMEM167B, TGFB1I1, ARF6, RNF216, NELFB, TMEM132A, SDHA, RPUSD1, TERF2

Link: https://pubchem.ncbi.nlm.nih.gov/compound/9904988
